# LJP006 HME1 24H-withaferin-a-0.37

Organism: Homo sapiens
Source: Enrichr library LINCS L1000 Chem Pert
Set type: genes differentially expressed after treatment with a drug or compound
Resource: https://clue.io/

Up-regulated or higher (45):
- ADGRG2 (adhesion G protein-coupled receptor G2)
- ADM (adrenomedullin)
- AKR1B10 (aldo-keto reductase family 1 member B10)
- AKR1C1 (aldo-keto reductase family 1 member C1)
- AKR1C2 (aldo-keto reductase family 1 member C2)
- AKR1C3 (aldo-keto reductase family 1 member C3)
- ALDH1A1 (aldehyde dehydrogenase 1 family member A1)
- ATP6V0E1 (ATPase H+ transporting V0 subunit e1)
- BLVRB (biliverdin reductase B)
- CADM1 (cell adhesion molecule 1)
- CES1 (carboxylesterase 1)
- CLGN (calmegin)
- CYB5R1 (cytochrome b5 reductase 1)
- CYBA (cytochrome b-245 alpha chain)
- DHRS7 (dehydrogenase/reductase 7)
- DNAJC6 (DnaJ heat shock protein family (Hsp40) member C6)
- EPHX1 (epoxide hydrolase 1)
- FOXD1 (forkhead box D1)
- FTH1 (ferritin heavy chain 1)
- GLRX (glutaredoxin)
- GPC3 (glypican 3)
- GULP1 (GULP PTB domain containing engulfment adaptor 1)
- HMOX1 (heme oxygenase 1)
- IGF2BP3 (insulin like growth factor 2 mRNA binding protein 3)
- KLHL21 (kelch like family member 21)
- KNG1 (kininogen 1)
- KRCC1 (lysine rich coiled-coil 1)
- LCN2 (lipocalin 2)
- LYRM1 (LYR motif containing 1)
- MXI1 (MAX interactor 1, dimerization protein)
- MYBL1 (MYB proto-oncogene like 1)
- ODC1 (ornithine decarboxylase 1)
- PLA2G2A (phospholipase A2 group IIA)
- RBP4 (retinol binding protein 4)
- RHOBTB3 (Rho related BTB domain containing 3)
- SATB2 (SATB homeobox 2)
- SERPINA3 (serpin family A member 3)
- SERPINA5 (serpin family A member 5)
- SQSTM1 (sequestosome 1)
- ST6GAL1 (ST6 beta-galactoside alpha-2,6-sialyltransferase 1)
- TUBB2A (tubulin beta 2A class IIa)
- TXNRD1 (thioredoxin reductase 1)
- UBR4 (ubiquitin protein ligase E3 component n-recognin 4)
- UCHL1 (ubiquitin C-terminal hydrolase L1)
- UGDH (UDP-glucose 6-dehydrogenase)

Down-regulated or lower (99):
ACTA2, AGR2, ANOS1, APEX1, AREG, ARHGDIB, ARMCX2, BGN, BHLHE41, C2CD5, CALD1, CALM3, CALR, CCND2, CDH11, COL10A1, COL1A1, COL1A2, COL3A1, COL5A2, CPA3, CSTA, CTSK, CXCL1, CXCL14,
CYP4B1, DCN, DPYSL3, EDNRA, EPS8, ETV1, FABP7, FNBP1L, GBP1, GJA1, HAUS4, HES1, HMGCS1, HOPX, HPGD, HS3ST1, IDI1, IGFBP2, IGFBP7, IGL, IL1A, IL1B, IL1RAP, IL33, INHBA,
INSIG1, KCNJ15, KRT5, LAMB1, LRIG1, LUM, MANSC1, MAOA, MAP7, MARCKSL1, MCAM, MCF2L, MGP, MMP1, MMP10, MXRA5, NFIL3, NREP, PBX1, PEX11A, PLS1, POSTN, PRSS23, PSD3, PTGS2,
PTPRZ1, RAB38, RGS5, RNPS1, RUFY3, S100A2, SMPDL3A, SORL1, SPARC, SPARCL1, SPON1, SPRY2, SRPX, ST3GAL5, ST6GALNAC5, STK26, SULF1, TACSTD2, TARP, THBS2, TIMP1, TPM2, UBR7, ZMIZ1
